Set: Plicamycin_LS 180
Species: Homo sapiens
Database: Harmonizome dataset Tahoe Therapeutics Tahoe 100M Perturbation Atlas
Description: Plicamycin perturbation in LS 180 cell line (Tahoe Therapeutics)
Set type: drug perturbation
Association: gene-drug perturbation associations by differential expression of gene following drug perturbation
Measurement: gene expression by RNA-seq

Increased expression (100):
- HSP90B1 (heat shock protein 90 beta family member 1)
- NPSR1 (neuropeptide S receptor 1)
- PTMA (prothymosin alpha)
- GBE1 (1,4-alpha-glucan branching enzyme 1)
- HSP90AA1 (heat shock protein 90 alpha family class A member 1)
- EEF1A1 (eukaryotic translation elongation factor 1 alpha 1)
- FAM13A (family with sequence similarity 13 member A)
- NDRG1 (N-myc downstream regulated 1)
- CD47 (CD47 molecule)
- P4HA1 (prolyl 4-hydroxylase subunit alpha 1)
- PDIA3 (protein disulfide isomerase family A member 3)
- MDM2 (MDM2 proto-oncogene)
- PRELID2 (PRELI domain containing 2)
- UBA6 (ubiquitin like modifier activating enzyme 6)
- ZNF292 (zinc finger protein 292)
- ASPH (aspartate beta-hydroxylase)
- ESYT2 (extended synaptotagmin 2)
- SYNE2 (spectrin repeat containing nuclear envelope protein 2)
- DSPP (dentin sialophosphoprotein)
- TNFRSF10B (TNF receptor superfamily member 10b)
- ALCAM (activated leukocyte cell adhesion molecule)
- TOP2A (DNA topoisomerase II alpha)
- BCAT1 (branched chain amino acid transaminase 1)
- GOLGA4 (golgin A4)
- TPT1 (tumor protein, translationally-controlled 1)
- PUM2 (pumilio RNA binding family member 2)
- MXD1 (MAX dimerization protein 1)
- AGAP1 (ArfGAP with GTPase domain, ankyrin repeat and PH domain 1)
- UACA (uveal autoantigen with coiled-coil domains and ankyrin repeats)
- PITPNC1 (phosphatidylinositol transfer protein cytoplasmic 1)
- FNDC3B (fibronectin type III domain containing 3B)
- ATXN1 (ataxin 1)
- SLC35F3 (solute carrier family 35 member F3)
- ANLN (anillin, actin binding protein)
- GREB1L (GREB1 like retinoic acid receptor coactivator)
- ARID4B (AT-rich interaction domain 4B)
- H1-4 (H1.4 linker histone, cluster member)
- GMDS (GDP-mannose 4,6-dehydratase)
- MBNL2 (muscleblind like splicing regulator 2)
- CCSER1 (coiled-coil serine rich protein 1)
- RPL7A (ribosomal protein L7a)
- PPP2R2A (protein phosphatase 2 regulatory subunit Balpha)
- FBXO11 (F-box protein 11)
- TTC3 (tetratricopeptide repeat domain 3)
- RNF217 (ring finger protein 217)
- TRA2A (transformer 2 alpha homolog)
- HELZ (helicase with zinc finger)
- PABPC1 (poly(A) binding protein cytoplasmic 1)
- ERRFI1 (ERBB receptor feedback inhibitor 1)
- PTEN (phosphatase and tensin homolog)
- FNDC3A (fibronectin type III domain containing 3A)
- GOLGB1 (golgin B1)
- HSPA9 (heat shock protein family A (Hsp70) member 9)
- SBF2 (SET binding factor 2)
- CTNNB1 (catenin beta 1)
- BBX (BBX high mobility group box domain containing)
- TSC22D2 (TSC22 domain family member 2)
- BNIP3L (BCL2 interacting protein 3 like)
- MON2 (MON2 regulator of endosome-to-Golgi trafficking)
- GRB10 (growth factor receptor bound protein 10)
- TMSB4X (thymosin beta 4 X-linked)
- MAML3 (mastermind like transcriptional coactivator 3)
- EPCAM (epithelial cell adhesion molecule)
- DIAPH2 (diaphanous related formin 2)
- DENND1A (DENN domain containing 1A)
- HERC4 (HECT and RLD domain containing E3 ubiquitin protein ligase 4)
- ARFGEF3 (ARFGEF family member 3)
- CENPF (centromere protein F)
- AP2B1 (adaptor related protein complex 2 subunit beta 1)
- OSBPL8 (oxysterol binding protein like 8)
- TEAD1 (TEA domain transcription factor 1)
- VEGFA (vascular endothelial growth factor A)
- DIAPH3 (diaphanous related formin 3)
- FNBP1L (formin binding protein 1 like)
- ANKRD11 (ankyrin repeat domain 11)
- ZCCHC7 (zinc finger CCHC-type containing 7)
- MIS18BP1 (MIS18 binding protein 1)
- MKI67 (marker of proliferation Ki-67)
- NFAT5 (nuclear factor of activated T cells 5)
- MAML2 (mastermind like transcriptional coactivator 2)
- RPL14 (ribosomal protein L14)
- NAMPT (nicotinamide phosphoribosyltransferase)
- BCKDHB (branched chain keto acid dehydrogenase E1 subunit beta)
- COPA (coat protein complex I subunit alpha)
- KDM6A (lysine demethylase 6A)
- ENO1 (enolase 1)
- FNIP1 (folliculin interacting protein 1)
- TRIO (trio Rho guanine nucleotide exchange factor)
- GRIN2B (glutamate ionotropic receptor NMDA type subunit 2B)
- CLTC (clathrin heavy chain)
- FOSL1 (FOS like 1, AP-1 transcription factor subunit)
- ARHGEF12 (Rho guanine nucleotide exchange factor 12)
- RAB1A (RAB1A, member RAS oncogene family)
- SMG1 (SMG1 nonsense mediated mRNA decay associated PI3K related kinase)
- STT3B (STT3 oligosaccharyltransferase complex catalytic subunit B)
- MXI1 (MAX interactor 1, dimerization protein)
- CEACAM5 (CEA cell adhesion molecule 5)
- MBNL1 (muscleblind like splicing regulator 1)
- RPS6KA5 (ribosomal protein S6 kinase A5)
- VIM (vimentin)

Decreased expression (100):
- SLC12A2 (solute carrier family 12 member 2)
- GAPDH (glyceraldehyde-3-phosphate dehydrogenase)
- SCD (stearoyl-CoA desaturase)
- EEF2 (eukaryotic translation elongation factor 2)
- LMO7 (LIM domain 7)
- HMGA1 (high mobility group AT-hook 1)
- PCBP2 (poly(rC) binding protein 2)
- PIGR (polymeric immunoglobulin receptor)
- TMSB10 (thymosin beta 10)
- FTL (ferritin light chain)
- PKM (pyruvate kinase M1/2)
- ONECUT3 (one cut homeobox 3)
- TNS4 (tensin 4)
- RPS18 (ribosomal protein S18)
- ARHGAP5 (Rho GTPase activating protein 5)
- LOC112694756 (uncharaterized LOC112694756)
- CD46 (CD46 molecule)
- KRT8 (keratin 8)
- SOX9 (SRY-box transcription factor 9)
- FTH1 (ferritin heavy chain 1)
- AHNAK (AHNAK nucleoprotein)
- KRT18 (keratin 18)
- RPL3 (ribosomal protein L3)
- RNF43 (ring finger protein 43)
- S100A6 (S100 calcium binding protein A6)
- CTNND1 (catenin delta 1)
- MYO1E (myosin IE)
- GPA33 (glycoprotein A33)
- PHLDA1 (pleckstrin homology like domain family A member 1)
- ABLIM1 (actin binding LIM protein 1)
- FAT1 (FAT atypical cadherin 1)
- SLC7A11 (solute carrier family 7 member 11)
- S100A14 (S100 calcium binding protein A14)
- RPL19 (ribosomal protein L19)
- ACTN4 (actinin alpha 4)
- CCND1 (cyclin D1)
- PRSS3 (serine protease 3)
- YBX1 (Y-box binding protein 1)
- CDH17 (cadherin 17)
- SPTBN1 (spectrin beta, non-erythrocytic 1)
- SLC2A1 (solute carrier family 2 member 1)
- OAZ1 (ornithine decarboxylase antizyme 1)
- TGFBR2 (transforming growth factor beta receptor 2)
- MUC2 (mucin 2, oligomeric mucus/gel-forming)
- PLEC (plectin)
- RPL12 (ribosomal protein L12)
- LOC102724023 (glutamine amidotransferase class 1 domain containing 3B)
- CD44 (CD44 molecule (IN blood group))
- HDLBP (high density lipoprotein binding protein)
- HSPA5 (heat shock protein family A (Hsp70) member 5)
- UBE2H (ubiquitin conjugating enzyme E2 H)
- CADPS (calcium dependent secretion activator)
- TNFRSF21 (TNF receptor superfamily member 21)
- DDX5 (DEAD-box helicase 5)
- TXNRD1 (thioredoxin reductase 1)
- SON (SON DNA and RNA binding protein)
- EIF1 (eukaryotic translation initiation factor 1)
- SEPTIN9 (septin 9)
- RBM25 (RNA binding motif protein 25)
- RPS2 (ribosomal protein S2)
- EIF4G2 (eukaryotic translation initiation factor 4 gamma 2)
- RAD21 (RAD21 cohesin complex component)
- GCLC (glutamate-cysteine ligase catalytic subunit)
- HSP90AB1 (heat shock protein 90 alpha family class B member 1)
- SHB (SH2 domain containing adaptor protein B)
- DHFR (dihydrofolate reductase)
- ZFP36 (ZFP36 zinc finger CCCH-type)
- RPL31 (ribosomal protein L31)
- LMNA (lamin A/C)
- FHL2 (four and a half LIM domains 2)
- ATP5F1B (ATP synthase F1 subunit beta)
- HNRNPD (heterogeneous nuclear ribonucleoprotein D)
- CTBP2 (C-terminal binding protein 2)
- S100A10 (S100 calcium binding protein A10)
- EHMT1 (euchromatic histone lysine methyltransferase 1)
- TRIM2 (tripartite motif containing 2)
- MKNK2 (MAPK interacting serine/threonine kinase 2)
- PRRC2B (proline rich coiled-coil 2B)
- SLC25A5 (solute carrier family 25 member 5)
- IARS1 (isoleucyl-tRNA synthetase 1)
- RPL34 (ribosomal protein L34)
- CAP1 (cyclase associated actin cytoskeleton regulatory protein 1)
- EGR1 (early growth response 1)
- POTEF (POTE ankyrin domain family member F)
- LDHA (lactate dehydrogenase A)
- MICAL2 (microtubule associated monooxygenase, calponin and LIM domain containing 2)
- ARF1 (ARF GTPase 1)
- APP (amyloid beta precursor protein)
- DGKD (diacylglycerol kinase delta)
- RAB10 (RAB10, member RAS oncogene family)
- VPS37B (VPS37B subunit of ESCRT-I)
- TACC2 (transforming acidic coiled-coil containing protein 2)
- CD55 (CD55 molecule (Cromer blood group))
- ABHD17C (abhydrolase domain containing 17C, depalmitoylase)
- SAMD12 (sterile alpha motif domain containing 12)
- GNAS (GNAS complex locus)
- GAREM1 (GRB2 associated regulator of MAPK1 subtype 1)
- HDAC2 (histone deacetylase 2)
- POF1B (POF1B actin binding protein)
- KRT19 (keratin 19)
